Set: 6hr imipramine
Species: Rattus norvegicus
Database: Enrichr library TG GATES 2020
Set type: genes differentially expressed in rat or human cells and tissues after a compound
Resource: https://toxico.nibiohn.go.jp/english/

Genes (175):
Abhd13, Acacb, Adh4, Aldh1b1, ALDR5, Anks1a, Aqp1, Arhgef19, Arrdc3, Atad3a, Atl2, Avpr1a, Bfar, Bmf, Bmp2k, C11h21orf91, C2cd2l, C5h1orf50, Caprin2, Carhsp1, Ccar1, Cdkn2aip, Cdkn3, Cebpz, Cep152,
Cers6, Cfap45, Chmp1b, Chn2, Cirbp, Clic2, Coq10b, Cpsf2, Cpt1a, Cpt2, Crem, Crym, Ctf1, Ctps1, Cyp26a1, Ddx20, Ddx21, Drgx, Dusp6, Eif1a, Esrrg, Exoc5, Fbxo22, Fbxo33, Fitm2,
Fmo3, Fxr1, Fyttd1, Gas6, Ghitm, Gin1, Gmnn, Got1, Gpam, Gpcpd1, Gpr155, Gtpbp4, Hacl1, Hamp, Hao2, Hdac2, Hes6, Hsph1, Id4, Ifgga2l1, Ifrd1, Il33, Irf6, Irs3, Kank2,
Kcnj15, Kdm5a, Klhl7, Kpna4, Lepr, Lims2, LOC100910424, Lrp3, Lyrm2, Manea, Mat2a, Mbnl2, Med7, Mettl13, Mfap3, Mgat2, Mphosph10, Msh3, mt-Co1, Mtmr6, Nat8, Ndufaf4, Ngb, Nifk, Nip7,
Noct, Nolc1, Nop58, Nox4, Orc3, Pabpc1l2a, Pak1ip1, Pcsk9, Pfkfb1, Phf12, Pim3, Pla2g12a, Plaat3, Plxna2, Pnisr, Pno1, Pnpla3, Pnpla8, Pprc1, Pptc7, Prelid2, Psmb8, Ptgr2, Rabep2, Rapgef4,
Rell1, Rhof, Rhoxf5, Rtn4, Sh2d4a, Shank2, Slc19a2, Slc22a30, Slc24a1, Slc2a5, Slc38a2, Slc3a2, Snx11, Spc24, Sphk2, Ssx2ip, Stbd1, Stk17b, Tbc1d15, Tex30, Tfrc, Thoc5, Thrb, Tifa, Timm8a1,
Timm9, Tm7sf2, Tmcc3, Tmed3, Tmem161b, Tmem185b, Tnfaip8l1, Trib3, Tsc22d1, Tsc22d2, Tslig2, Tstd1, Txlng, Tyk2, Ubd, Urb2, Vav2, Vnn1, Wasl, Wsb1, Xiap, Xpot, Zbtb11, Zmym4, ZNF35
